Organism: Homo sapiens
Source: Enrichr library HDSigDB Human 2021
Set type: gene signatures collected for Huntington's disease research
Resource: https://www.hdinhd.org/

Genes (948):
SQSTM1, YY2, ARHGAP23, TNFSF15, PRR12, FYN, CYSTM1, DAPK1, DCHS1, MT2A, ATP5MGL, PCED1B, TLN2, ADCY6, SEMA3C, C4A, LYZ, PROM2, B2M, ATP6AP2, FXYD6P3, WASF3, FABP5P3, MARCO, PLD3,
TPH1, FOXP2, IL27RA, DIP2C, SP2, ACAT2, C1QTNF3, GAREM1, LIPC, PMP22, ATP6V1F, ASRGL1, ADGRG1, SLC22A23, DAB2IP, SDHB, IQGAP2, SEMA6B, MAP3K9, SLC31A2, EML5, BLNK, RALA, NEIL1, CHADL,
EMID1, TMEM53, AXIN2, ATP9A, MLXIPL, FN3K, H3C13, GPR137C, ID1, MYORG, DSE, TMCC2, ADA, CCDC136, AHNAK, GAL3ST4, CD44, SIGLEC14, ADAMTS10, RNF157, CD101, MLLT3, FRMD4A, SH2D6, VAT1,
ACP5, EFNB2, ST6GAL1, MMP9, SEPTIN9, LRFN3, ZNF483, HTRA1, DERL3, CDYL2, NPTXR, SLC9A7, NEK10, RNASE3, CRYBG1, LRRC3, P2RY12, CITED4, TBC1D2, MAPK13, SOCS3, MT1X, PCDHGB6, NFATC2, METTL27,
RGMB, SULF2, CNKSR3, EPAS1, ZNF469, TRIM36, LRRC4, ARRDC5, AHRR, HTRA4, NIBAN2, RIC3, PLA2G7, EPHA2, UQCRH, MARCHF3, CTSV, SYT6, HEXB, CABP4, NBEA, ACE, FGR, PKM, STAMBPL1,
LOXL2, SHE, G0S2, MEF2C, SRXN1, RNASE1, GAS7, SNPH, SCIN, NCOR2, INSIG1, CLEC10A, LTA4H, SIGLEC11, TMEM86B, NR1H3, STK32B, OLFML3, SNTB1, ARMCX4, PCDHGB7, H3C14, NENF, BANK1, BAIAP3,
FSBP, GLIS3, CLCN2, NDUFA1, CTSS, MS4A6A, LGALS9C, DRAM1, H2BC13, CSF1, SQLE, PCBP3, CRACDL, EMILIN2, MITF, VDR, PCNX2, PLEKHG5, CHIC1, S100A9, CFAP161, CCDC43, MYLIP, PLD4, CD36,
NOP10, STRCP1, SLC22A4, SLCO3A1, COLEC12, AGAP1, BCL9L, ZFHX3, PCDHGA6, BUB1B-PAK6, RASGEF1C, SSPOP, MYL12A, UQCR11, TMEM156, LILRA4, ADD3, MIR191, CATSPER2, NEB, GM2A, MPZL3, PRKAR2B, ST6GALNAC3, HSPA1A,
LAMP1, MSMO1, SLC38A6, ZEB1, AXL, CYP27A1, SDC2, PZP, KLF2, SLC45A3, BLVRB, CD300E, RASSF3, SPSB1, DOCK4, SNAI1, RAB13, CCR2, ADSS1, TDRD9, EPHX3, TNFRSF9, AGER, FPR2, CA8,
CHST5, MTUS1, SLC41A2, COL23A1, FABP3, RAB3IL1, KCNN4, KCNQ5, RGCC, P3H2, CORO6, ALPK3, LCP1, RTKN, COX5B, COX7A2, PADI1, PLVAP, RGS1, FCN2, PIP5K1B, ZDHHC11, CYP27B1, ITGA3, CR1L,
SULT1A4, CTSD, PABPC1L, CCDC73, QPCT, PLXNC1, VIM, PLAG1, TIFAB, CACNA1D, TAGLN2, MRPS6, GPR42, RASAL3, SGSM1, ITGAE, GUCY1A1, ITGAD, SLC5A3, FBP1, STRC, LSP1, ATP5MG, MAP9, ARL4C,
APCDD1, PCDHGA4, LDLRAD3, FXYD6, DACT3, SLC25A20, TNFSF14, SGTB, CR1, CLEC18B, GPC2, DOCK6, HK3, ACKR2, MEST, RRAGD, CAT, GAREM2, UQCRHL, GLDN, ACTN1, TANC1, ZDHHC11B, SULT1A1, ARHGEF37,
H3C15, EFEMP2, SLC15A2, ARHGAP20, MS4A6E, TSPAN4, LGALS9B, SLC25A51, ZNF385C, CELSR1, DOK2, MCTP1, SMAGP, ZNF575, CPT1A, ABCB4, PLXDC1, DENND3, GSTM2, FFAR4, ABCC4, DHCR24, PIK3C2B, STBD1, MYH7B,
PTPRU, IRGM, NXN, ZNF507, OBSL1, CLEC11A, PCDH12, NDUFB9, MTCL1, CCND1, MACC1, AP2S1, CYGB, EPB41L2, DOK4, ADAM11, SMIM5, ANXA1, SERPING1, C4B, ATP6V1G2, TFRC, DACT1, PIM3, FTL,
SLAMF8, MATK, CCL22, CDH13, EIF5AL1, SLC2A14, CSTA, LACC1, GDPD3, FRY, PAM, SNX22, PCBD1, PRKN, CAPG, CCSER1, NKX3-1, SLC25A43, AHR, MPP1, TNS1, NLRP12, APBB2, NBL1, SPNS3,
PALD1, MAPK10, BIK, CAMK1, LPAR5, RAB42, KIF3C, NR3C2, VCAN, RUNDC3A, ZNF846, TENM4, SLC25A52, PGAM4, NHS, ITIH4, PALLD, HSPA2, RYR1, SIGLEC5, CCDC183, LITAF, CCDC88C, TRPC1, AMOTL1,
FAM131B, COL18A1, ACY3, ECHDC2, GAMT, PDE6G, MYBL1, IQCN, CROCC, GALM, CLEC4E, CSTB, PCDH9, EPB41L5, SH3BP5, PTCH1, SAP25, CDC14C, TG, TRIM45, GDF9, JAML, LILRB2, ZMYND10, RUNX2,
KCNA6, HR, CHD7, SLC39A8, CACNB4, SUSD3, PCDHGC5, ARMCX2, LRRK1, DUSP1, BNIPL, MICU3, SERHL2, PGM5, AGBL3, MTHFD1L, AMOT, ACOT1, APBB1IP, TMEM119, PAPSS1, MVB12B, MED12L, LPL, KCTD15,
KHDRBS2, AZIN2, PRORSD1P, PDK4, PSRC1, TALDO1, CHST6, SOD2, WDR97, HLA-DQB1, ATP13A4, TMEM38B, LAMA5, FOLR2, ITM2C, MICOS10-NBL1, MIR365B, SETBP1, MOSPD1, WNT5A, CHD5, TIE1, CTSL, ITGB8, CLIC4,
PTTG2, EGR3, ROBO3, MCF2, LRP6, LRRC49, BNIP3, LRP5, MLF1, SFMBT2, KCND1, FLNB, CARD11, PCDHGC4, DLEC1, HLA-DQB2, SMARCA1, CA2, CFP, SORL1, CTTNBP2, DTX4, RGL3, NUP62CL, BCL2A1,
SERHL, IKZF2, ECE1, IRAG1, TXN, CCDC40, POU6F1, SLC2A5, NCEH1, SLC25A24, C5AR1, HIP1, OSBPL6, MT-ND6, GLIPR2, DHCR7, COX7A2P2, SLC16A6, ENPP1, CADM1, PTPN14, CCDC180, TXNRD1, PMEPA1, UNC79,
OPTN, SMO, IGSF10, TMOD1, NFIC, FCGBP, NKD1, IGFBP7, GSTO1, MFSD6, C3, HAVCR1, PCDHGB8P, DNAJA4, NEO1, CTTN, ACOT2, METRNL, FAM222A, PTTG1, RTTN, MAGI1, SMIM3, GASK1A, LRFN1,
HSPA1B, TEX9, FABP5, ANXA2, CDC42BPA, S1PR4, LILRB5, TNFRSF25, TOP1MT, ADRB2, PRDX1, UNC5B, RHPN1, ARMH4, SPNS2, CD22, NLGN2, SKI, CRIM1, SPA17, CD300LB, DPF3, SCN1B, NRIP3, ZDBF2,
ZNF704, RHBDF2, EMP3, EXPH5, HS3ST4, SRRM2, NLRP1, LARGE1, LEKR1, LGALS1, ADAM8, USP53, SAPCD1, PRKCZ, TJP1, FUCA1, SRGAP1, THBS1, PCSK6, KAT2A, KIF21B, PTPRN2, PPM1H, SHISAL2A, CLEC12A,
PSMB3, TLR3, H2BC18, SCD, PNMA3, HLA-DQA1, MANSC1, CD69, LRIG1, FSCN1, DCST2, NPC2, PAK6, RAB9A, HSD17B3, KCNAB2, EBP, HPGDS, TMEM8B, LILRB1, LTC4S, RAB7B, ST14, RAPGEF4, TRIM47,
SELENOP, PPP1R13B, DMPK, STARD9, S100A4, SFXN2, CFD, RAB11FIP5, XKR6, SPAG16, LILRA3, PITPNM2, CEP112, PABPC1, CCL2, CTNNAL1, FFAR3, TNRC18, JAM3, OTUB2, IFI44L, KHDRBS3, SULT1A3, GLUD1, STK39,
FOSB, NECTIN3, STRIP2, ALDH1A2, BCO2, PPP1R13L, MYL12B, MBOAT2, PLIN2, GFOD1, DLC1, GDF11, IQGAP1, ZNF608, SYTL1, NAALADL2, PPFIA4, TET1, ANXA6, PARD3B, AP1S1, CLIP4, ZFP37, TCN2, ATP5MC3,
CD151, MOCOS, CAND2, DTX3, ASIC3, RAB20, CTSZ, PHLDA1, PCDHGA9, MIR29B2, CD82, HIVEP3, CSNK2A3, PGGHG, DSEL, ELMO1, P2RY13, ECM1, EGFL8, ODAD1, ZFP36, GCHFR, CPNE8, CABYR, CNN2,
CES1P1, TDP2, CALM2, IRF4, F2RL1, AUTS2, RGS16, CDK14, EIF4E3, PAPSS2, RHOB, ABCG1, SMAD6, ZNF382, LGALS9, ACOT13, SECTM1, PLCG1, TGM1, INKA1, SPATA6, SLC22A15, CDH26, PLP2, GAS6,
MACROD2, SYN2, ARRDC4, ANTXR2, LILRA1, NYNRIN, ODAD3, LMNA, ANKRD29, TAL1, ADGRF3, DGKA, SEMA6C, PTGFRN, PGD, OTOA, FHAD1, SLC4A5, SIGLEC10, HTR7, CSNK2A1, SASH1, TGFBI, SH3PXD2B, SRD5A3,
TIMP1, LBH, ABRACL, SULT1A2, GNG7, MYLK, ANPEP, LIPG, DEPTOR, MAST3, P3H3, DLG2, USP43, SEL1L3, SPRY1, AMDHD1, GRIK5, VIPR1, GPR157, CDC14B, SYCP2L, MYL6B, CNTNAP1, SPARC, JAKMIP3,
TMEM169, SNORD33, ARHGAP10, DIXDC1, LRRC43, FPR3, PCDHGB2, SLC38A1, BST1, LMO7, LTBP3, TUBB3, PPM1J, BIN1, WNT2B, MRAS, HSD3B7, EVA1B, ITGA4, PDGFB, RNY1, SRGAP2, SIGLEC16, GPRASP1, MAPK6,
ZNF703, GRB10, RPL39L, MAGI3, AGPAT4, RASSF8, B3GNT8, SCNN1A, KCNE1, SLC2A6, AHDC1, WBP2NL, BICRA, ARL10, MMP11, PCDHGA11, LILRA6, RARA, AASS, RPS6KL1, BMPR1A, FLNA, ATP5MJ, PLK2, SERPINB9,
ELAPOR1, FNBP1L, POU2F2, EPN2, CRTC3, IFI30, CTSK, CNIH3, LMTK3, CBFA2T3, ARHGAP42, CD9, SPTLC3, KIF26B, CECR2, C4B_2, RFLNB, ASPNAT, SEZ6L, COL6A1, IL1RN, PTTG3P, ARHGAP24, SLC2A3, PCDHGA7,
TNNI2, PCDHGB4, GHRL, CX3CR1, PLPP1, RAB11FIP4, CELSR2, CD68, GARNL3, TRO, MYCBPAP, BHLHE41, CHI3L1, FCN1, PDE1C, ELOB, S100A6, NKAPL, SLC26A11, ZNF618, FAM53A, CSGALNACT1, GPR85, ACSM5, RTN1,
FOLR3, MGLL, TRIAP1, HECTD2, CD63, ATP6V1A, KLF12, COL15A1, DTNA, KCNC3, LIPA, ADRB1, EGR1, ASGR1, NCF2, SLC9A5, EPHB3, CH25H, PTPN22, PGAM1, BIRC3, GPNMB, ANXA2P2, SH3BGRL3, CACNA1A,
ADAMTS17, CES1, ADGRG5, NPR2, CC2D2B, GSTP1, CBARP, CD7, LGALS3, APLP2, SMAD3, LILRA2, SYNJ2, FZD8, ATP5MF, MFAP3L, VNN1, JAG2, HIP1R, FCMR, RNASE2, RAP2B, BLOC1S2, ABCC3, TLR8,
DMD, STPG1, EIF5A, STK31, CLEC18A, NFIA, ARHGAP33, SEMA4D, GLUD2, IPCEF1, PRXL2B, CLEC18C, PABPC3, TSPOAP1, SEC61A2, PLEKHA6, TMEM25, GCNT1, HLA-DQA2, ZNF711, DLGAP3, SLC25A4, MREG

Gene list: Genes Changed In Microglia Vs Macrophages PMID28671693
Study: PMID:28671693
